Gene list: BRD-K68143200_-666_MCF7_6.0_h_10.0_um
Species: Homo sapiens
Database: Harmonizome dataset LINCS L1000 CMAP Signatures of Differentially Expressed Genes for Small Molecules
Set type: small molecule perturbation
Association: gene-small molecule associations by differential expression of gene following small molecule perturbation
Measurement: gene expression by L1000 assay

Increased expression (54):
- ME1 (malic enzyme 1)
- ABHD4 (abhydrolase domain containing 4, N-acyl phospholipase B)
- ABCB6 (ATP binding cassette subfamily B member 6 (LAN blood group))
- RBPMS (RNA binding protein, mRNA processing factor)
- CYP1A1 (cytochrome P450 family 1 subfamily A member 1)
- HMOX1 (heme oxygenase 1)
- SHTN1 (shootin 1)
- AKR1B1 (aldo-keto reductase family 1 member B)
- G6PD (glucose-6-phosphate dehydrogenase)
- FOSL1 (FOS like 1, AP-1 transcription factor subunit)
- KRT6B (keratin 6B)
- ITPR3 (inositol 1,4,5-trisphosphate receptor type 3)
- RRAS2 (RAS related 2)
- VAMP1 (vesicle associated membrane protein 1)
- TSKU (tsukushi, small leucine rich proteoglycan)
- FABP7 (fatty acid binding protein 7)
- DUSP1 (dual specificity phosphatase 1)
- CXCL13 (C-X-C motif chemokine ligand 13)
- RAP1GAP (RAP1 GTPase activating protein)
- H2BC12L (H2B clustered histone 12 like)
- TKT (transketolase)
- GPX2 (glutathione peroxidase 2)
- SLC3A2 (solute carrier family 3 member 2)
- AKR1B10 (aldo-keto reductase family 1 member B10)
- 1060P11.3
- JAG1 (jagged canonical Notch ligand 1)
- MYOF (myoferlin)
- GRB7 (growth factor receptor bound protein 7)
- AKR1C1 (aldo-keto reductase family 1 member C1)
- GCLM (glutamate-cysteine ligase modifier subunit)
- AKR1C3 (aldo-keto reductase family 1 member C3)
- EMP1 (epithelial membrane protein 1)
- FGFR3 (fibroblast growth factor receptor 3)
- VEGFA (vascular endothelial growth factor A)
- AKR1C2 (aldo-keto reductase family 1 member C2)
- HSPG2 (heparan sulfate proteoglycan 2)
- ABLIM1 (actin binding LIM protein 1)
- CBR3 (carbonyl reductase 3)
- HOXB7 (homeobox B7)
- TRIM16 (tripartite motif containing 16)
- ALDH1A1 (aldehyde dehydrogenase 1 family member A1)
- AREG (amphiregulin)
- SLC16A1 (solute carrier family 16 member 1)
- PGD (phosphogluconate dehydrogenase)
- NRCAM (neuronal cell adhesion molecule)
- CYP1B1 (cytochrome P450 family 1 subfamily B member 1)
- TXNRD1 (thioredoxin reductase 1)
- PXMP2 (peroxisomal membrane protein 2)
- ALDH3A1 (aldehyde dehydrogenase 3 family member A1)
- DDIT4 (DNA damage inducible transcript 4)
- NQO1 (NAD(P)H quinone dehydrogenase 1)
- S100P (S100 calcium binding protein P)
- TIPARP (TCDD inducible poly(ADP-ribose) polymerase)
- SLC7A11 (solute carrier family 7 member 11)

Decreased expression (20):
ADGRL2, BCHE, DLC1, FN1, FPGS, GNAS, GSTM3, IFI27, LGALS3BP, MAGEA3, MAGEA6, MEIS1, MNAT1, PAEP, PLAT, PPP2R5E, PRDX2, SDC2, SPINK1, TFPI2
